Gene set: BC-40-TU13_10uM (part 1 of 2)
Species: Homo sapiens
Database: Harmonizome dataset NIBR DRUG-seq U2OS MoA Box Gene Expression Profiles
Description: Dose=10uM, N-(4-(4-Methyl-1-piperazinyl)phenyl)-9-acridinamine, alpha2C-Adrenoceptor Antagonists;ADRA2C antagonist targeting ADRA2C (Novartis, 540335)
Link: https://pubchem.ncbi.nlm.nih.gov/compound/540335
Set type: drug perturbation
Association: gene-drug perturbation associations by differential expression of gene following drug perturbation
Measurement: gene expression by RNA-seq

Increased expression (1208):
MT1B TMSB10 HAND1 KRTAP11-1 PFN1 TMA7 S100A10 TIMP1 RPS21 RPLP1 RPL12 SERF2 RPL19 RSL24D1 RPL38 RPL35 ZFR2 MT2A RPS20 SH3BGRL3 RPL27 RPS13 RPL32 RPL37 ATP5F1E
RPLP2 NME1-NME2 RPL27A RPS29 MYL12B RPS24 VIM HMGA1 OCIAD2 RPS12 RPL31 YBX1 RPL26 XAGE1A ANXA2 POTEF RPL22 UQCRQ NME1 TMBIM6 NBEAL1 EIF1 RPS27A GSTP1 TAGLN
RPS11 PRDX1 PEA15 RPS4X ACTG1 TUBA1B RPS23 FTH1 S100A11 GNAS RPL9 ELOB UBA52 RPL23A PSMD2 UQCR10 PPIB S100A2 RACK1 TGM2 PEBP1 OST4 RPL39 RPS6 BTN3A3
SLC25A39 NDUFB4 COX6B1 HRNR CD63 COTL1 CCT5 ARPC2 ATP5PF PRDX5 RANBP1 EIF3K RPL4 EBNA1BP2 COX6A1 PPP1R14B CD59 SNRPD2 NDUFS6 FRMD6 CSRP1 SEC61B RPL14 TAGLN2 CHST13
SLIRP CHCHD2 MDH2 BOLA3 TXNDC17 ATP5F1B MFSD2B RPSA SLC25A21 RPS19 ATP5MC2 POMP RPS17 COX5A TYMS SNRPC RPL23 MRPL52 RPL35A BRK1 PSMB4 CLIC1 CDC42 ATP5MF TLE5
PSMB3 BATF DBI NDUFS5 NOP10 TOMM7 RPL7A UBL5 TAF10 ERH NUTF2 AUP1 RPL7 DNPEP RPS15 RPL3 ATP5MC3 COX7C SELENOW B2M C5orf46 NDUFB2 PSMB7 CTSB NACA
UQCRH TNFRSF10D EEF1B2 RPL29 YWHAB TXNL4A RHOA CALM3 COX6C RPL36A-HNRNPH2 TRMT112 SNU13 RPL36 GAPDH IRAK1 RPS3A COPS6 RPS25 PFDN5 NDUFC2 RNASE1 CSNK2B SEC61G NDUFC1 HSBP1
RBM3 PFDN2 DMKN CDK2AP1 APRT S100A9 NPC2 C19orf33 ARPC1B TOMM34 SLC25A5 PSMA7 PRELID1 FKBP1A DRAP1 ILK C12orf75 ELOC ATOX1 LDHB EIF3C MYL12A GTF2A2 EIF3H CCT3
EMD POLR2F MZT2B RBX1 GABARAPL2 HSP90AA1 RPN2 RPL6 ARHGDIA ATP5ME PSMD8 ARPC4-TTLL3 CD99 COX5B ROMO1 CD44 POLR2C ATP5MC1 NME2 LY6E SNRPF RPL28 RPS26 RPL15 MYL9
PSMA2 PTMS RPL34 TAX1BP3 RPLP0 S100A6 DGUOK CCT6A CIAO2B NPM1 PABPC4 TOMM22 EEF1A1 ZYX MRPL51 PDCD5 FTL NDUFA6 SNRPD3 PLP2 SF3B6 CUTA LSM5 AHCY PAGE2B
MZT2A COX7B UXT PCLO NDUFAF3 PPDPF ITGB5 TPM2 OSTC TMED9 FAU CCT4 AURKAIP1 PSMC4 RPL5 EIF3G RHOC ATP5MG SELENOH EIF3I FBL WDR1 GGT1 NDUFB8 BUD23
TMED10 CYB5R3 BOLA2B ATP5IF1 TPI1 COXFA4 VSTM1 NEDD8 PGK1 COX17 RNASEK NHP2 CAP1 COX4I1 BEX2 RPS2 NDUFA12 NDUFAB1 CAPNS1 TXN2 ARF4 UFD1 CAPZB SUB1 SSR3
RPS8 MTCH2 TXNRD2 RPA3 MRPL21 HINT1 PRDX3 MRPL33 GPN1 PHLDA2 TMEM230 ATP6V0C POLR2L RPS10 SUCLG1 SPCS1 AK2 CLTB SERPINE1 SNRPE NUDC QSOX1 SERPINA1 SOD1 GNAI2
ENO1 TMEM147 ANXA5 COPS8 PTTG1 ATP5F1C TMEM258 FSCN1 EEF1D LIMK2 PDAP1 PYURF RAB1B RPL17-C18orf32 PDIA6 SPARC DSTN HSPE1 YWHAE MIS18A AGPAT1 TMEM14C DAD1 CISD1 PPIA
CAMTA1 SDC4 SRP14 ATP5PB ATP6V1G1 COPZ1 CYTL1 IL32 NBDY MTCH1 ATP5PD FGF1 PARK7 PSMC5 PRDX2 FKBP3 EIF4G2 CNN2 MMP10 RAD23A SRI HLA-B SF3B2 EIF4G1 CCT2
COX7A2L GLRX3 EGR4 RBM42 KRT18 PRMT1 ESM1 SUMO2 POLR2G MMP9 PPIH NDUFB1 CMTM6 PSME2 GUK1 VTI1B HCFC1R1 PSMB1 PGRMC1 HDGF HSPD1 SKP1 RTN4 FLII PPA1
ACTN1 EIF3D MYL6B ANXA1 PSMA4 TMED3 CAVIN1 SSR2 MPV17 PA2G4 PABPC1 GSTO1 PRR13 RPL30 PCNP RAN NDUFA1 ZCRB1 NDUFA3 GNB1 RPS16 SYNJ2BP-COX16 URM1 ECHS1 MT3
OLA1 RPS28 PAGE2 PAICS ENSA TSPO DDOST MRPL24 FXYD5 PRDX4 TXNDC5 UBE2V1 ETFA PHB2 SDHB BCAP31 TPM4 HYPK UBB RPS27 FKBP1C SNX3 TMX2 NUDT21 TUBA1A
RTRAF MAP3K13 GLIPR1 CKS1B NDUFAF2 IFITM2 SNF8 COPS9 NDUFB11 MT1H CAPN2 RPL26L1 CALB2 PCLAF NDUFB9 PIN4 COX7A2 ACTN4 NOL7 PSME1 THOC7 TMEM54 SRMS LSM3 RAB5C
CCDC124 GNG5 PSMB2 SZRD1 HNRNPM COMMD1 MCFD2 DYNLRB1 LAMTOR5 GNG12 PSMA3 CYCS RPS27L CNBP EDF1 POLD2 CYSTM1 EIF3F RUVBL2 TECR PCNX4 GNPDA1 UFC1 KDELR2 P4HB
CNIH1 SPRR2B MAZ NDUFA13 SAE1 SLC6A3 TMED2 ETV4 MRPS18C KRT17 EFHD2 ATP6V0E1 EXOSC5 PRKAR1A SEM1 MFAP5 COLGALT1 IFITM3 KRT8 B4GALT2 TIMCC ERP29 HLA-C ATP6V0B MCTS1
EMP3 PYCR1 ITPK1 MRPS15 ATRAID XRCC6 C1QBP NSA2 CNIH4 SCARA3 BANF1 SARAF GLRX TOMM5 RPL10A GRINA C1QL1 LMAN2 CCNI VEGFB NDUFB6 S100A13 MDH1 DMAC1 BLOC1S1
SSR4 ERCC1 TSTD1 SPCS3 NACA2 LSM4 IDH3G MRPL40 RCAN2 UQCRB MBD3L2B KISS1 LEPROTL1 IFI27L2 CHURC1-FNTB SURF4 ILF2 SMDT1 ATIC KDELR1 CENPW NCS1 NOC2L YWHAZ CORO1C
MCRIP1 CACYBP SRSF9 SAP18 NDUFA10 DUT BCL2L2-PABPN1 VDAC1 CALM1 CSAG3 RPL41 AHCYL1 YIPF3 DDTL CLVS1 MRPS33 TNFSF9 EMC4 SNRPB2 COX20 TMEM158 AIMP2 ITGB1BP1 MAGEB2 PTGES3
GPX4 HNRNPAB OAZ1 MAP1LC3B BZW2 RPIA RAB11A CTTN TALDO1 HMGN1 TNNT1 WDR77 MAGOHB NPPB CIAO2A NDUFA2 SAA2 UQCRHL TIMP2 KHSRP FKBP4 RBIS PSMA1 EMC3 PTS
TMCO1 ACOT7 ARLN PDZD11 TIMM8B NME4 GHITM HPCAL1 NDUFA7 GABARAP RABEPK PSMD4 MRPL11 ANAPC15 GDI1 SPANXB1 CLNS1A UQCRC1 NENF VAT1 HNRNPA2B1 KIFC3 PSMC2 ITM2B SDHD
PSMC3 GTF3C6 IMPDH2 RPS6KA4 UCHL3 EMC10 CCT8 CAPZA1 PSMB6 PPT1 CMSS1 HEBP2 COPS7A POLR2K VPS72 MCUR1 UROD ADSL CDK4 UFM1 TIMM10 LINC02762 MYO5B TMEM14B CERS2
TCP1 ATG12 PEX19 UQCR11 QDPR LPXN TAF1D GSTM3 NDUFS4 RNF7 APEH IER3IP1 UBE2A NELFCD UBE2D3 GNG11 SNRPG TMEM14A ETNK2 ALG3 GET3 MPC2 LASP1 MLEC SIGMAR1
PPP1R11 TAGLN3 REEP5 HNRNPH1 UBE2E1 EDARADD EMC7 CDKN3 EFEMP2 COPE OAZ2 RPP21 AKR1B1 BCL7C BSG CHMP2A AP3S1 CIB1 TNNI3 LAPTM4B LGALS3 POLR2I SERPINE2 DGKZ PYCR2
FDPS MRPL13 VMA21 OXCT1 PDHA1 WTIP TMEM106C RTL8C PSMA5 C6orf15 CCZ1B TAF13 COPS5 YWHAQ STMP1 TNF SORBS3 SSBP1 SAA2-SAA4 NDUFAF8 KCNH8 RNF181 MAD2L1 NAPSA NDUFB3
PLOD3 PDIA3 CIB2 NUDT5 CCDC86 LARP6 CETN2 ZWINT ANXA7 TPM3 MLF2 ATP5PO SNRNP27 TUSC3 FUNDC2 ARPC3 MT1X CTDNEP1 FRG2C MTX2 KRT6A UBE2E3 PQBP1 ENY2 SERINC3
PLEKHB2 DCXR ATP5F1D ARMC10 AK1 MSRA POMGNT1 GANAB MRPS16 NAA10 ZDHHC2 TAF2 MYCBP EIF3L CSTB A2M CD164 EEF1G CCDC142 HSF1 CTSC MYL6 SRSF10 FARSB DCTD
TKT OSGEP UBE2M ALYREF FKBP10 POLE4 SEC11C PARVA PTBP1 HMGN2 CA9 SPTBN1 TGFB1 GGH DDX39B DHFR FIS1 POLR2E SLC25A11 C19orf53 PEPD TMED4 MDK PABPN1 VASP
TMEM167A CDC37 RRP9 SFT2D1 HLA-A MBD3L2 ATP1A4 IDS NFU1 TSR2 TMX1 EIF5AL1 PCMT1 KCTD5 ANAPC16 CHCHD7 ATP6AP2 LAPTM4A ABHD14B ALDH2 LAMC2 HAUS7 NUDT1 MAPK9 DEFB103B
MGST3 YRDC MMADHC CD163L1 STX8 ACOX2 ESD TAPBP CRIM1 CAV1 NQO1 MORN2 TMBIM1 AK5 TRAF7 CD3D LTAP1 PPP1R27 COX8A TFDP1 LRRC75A UBXN11 ACTG2 SSR1 U2AF2
TMEM126B GGCT LAP3 COPS3 WBP2 PTTG1IP EBPL EIF3M SLAMF9 MCUB WDR54 LBHD1 CYB5A KCNMA1 HBS1L FRG2 ITGA3 ITCH COMT CNPY2 WSB2 RUVBL1 ATG10 PDCD2 PCBD1
C8orf33 RSU1 RNF39 TIMM17B PTPN11 ACTL6A ZNF358 RTN3 ECH1 ZNHIT3 FAM162A GLO1 SAAL1 MFSD12 HNRNPH3 SRPRB MSN MUC12 RAI1 SLC2A4RG CD9 FOXM1 SEPTIN2 SAMD4B YIF1A
GNB2 SNAP23 PARL CORO7-PAM16 ITPA KRTAP13-2 SNX1 SHISA5 ADH5 ATP6V0E2 EIF2B4 ABR RPF1 STMN1 EWSR1 PSME3 UBE2N BTG3 HNRNPUL1 RFTN1 TSLIG1 LOC112694756 SYPL1 PXDN ACAA1
KLK6 KRT19 YBX3 REEP3 PPP1CB EXOSC1 COMMD6 MTSS1 CHMP5 ARPC5 AKR1A1 ULBP2 BTBD1 MICOS10 CA2 ATP1B3 CMC2 HGS SPANXA1 ATP5MGL CFH EIF2B1 MRPL3 SKA2 DPM1
NAA50 SEC11A HADHB MPRIP MPLKIP PROCR CKLF RWDD1 STMN4 IMMP1L GAST ARL8B PIGT NDUFC2-KCTD14 TCTA MGLL VBP1 RAB13 TBCA MRPS14 EIF4A1 NDRG1 FURIN EI24 RPN1
COPRS PSMF1 GPR137 RBP1 DNPH1 MXRA7 DDA1 AFAP1L1 USF2 PSMG1 VGF DESI2 WIZ UBXN6 UQCRC2 TOMM40 NOAZFP CTSA MAGEA4 GRHPR SLC35B1 EIF2D EIF2B3 VTA1 HM13
NDUFA8 SOAT1 SMN2 PRKCSH PLIN3 MRPL37 HSPE1-MOB4 SUMO4 AKT1 ACSL5 SVIP SLC39A1 BZW1 TPGS2 TMEM109 NUDCD2 MRPS35 PPP1R2 CRTAP POLE3 COL6A1 FOCAD CTSD BID PSMD13
PFDN4 NSFL1C PNPO PTN G3BP1 PI3 CLTA OTUD5 NRIP3 PON2 RAD23B SUN3 DSCC1 ACO2 TRNP1 DPAGT1 GDF9 HNRNPK TWSG1 RPL18A MYBL2 FLNC CRLS1 TMEM134 GPR3
DCTN3 LRR1 ALDH3A1 COL4A2 RPL37A OCIAD1 AGBL5 MBOAT7 SLC25A23 SFXN1 SLC25A22 CDC45 NDUFS8 THBS1 ADIPOR1 DNAJC10 HIKESHI LDHA PRPS1L1 IFI6 MYADM BEX3 PAQR3 FKBP8 EIF5A2
NRG1 FGF8 TM7SF3 RAC2 CALU TMBIM4 DCTN1 HIGD1A CHORDC1 WASF2 PLAUR XRCC5 TIMM50 DNASE1L1 CREG1 SETD7 ATP5MF-PTCD1 SH3GL1 AOX1 SBDS PRSS2 SNURF CDH4 THOC3 MRPL32
DLL4 DERL1 NOC4L ERGIC3 TIMM17A C6orf132 ARL6IP4 POLR3K LGMN SELENOF SFPQ KIF1C NDUFA9 SRF SELENOT TM2D1 SRPX TK1 RBM8A WRNIP1 NOSIP SEPTIN1 TRAM1 MRPL42 MUC2
METTL5 ATP5F1A JSRP1 RALB HIGD2A IDH3B SET PDHB CORO2B SUPT5H RALY PITRM1 GADD45GIP1 ALPL PNO1 SMIM20 COPZ2 ETFB BIN1 NEURL3 OSBP2 SERINC2 PDLIM5 TPD52 BCAT1
EPN1 CLIC4 G6PC3 TMEM256 TAF6 DAZAP1 GTF2H5 FLNA ARHGDIB ASPH DCTN2 ANGPTL8 MT1E LEPROT PPP1R1A CAV2 BCAM CCND3 MRPL4 IGFBP6 SURF1 PSMD11 B3GALNT1 UBE2D2 UNG
AP1S2 CBX6 MAP1LC3B2 LRRC59 EIF6 ERGIC1 MAPKAPK3 ITM2C

Decreased expression (2539):
ID1, PHLDA3, TUBB4B, POP7, ID3, HSPA1A, MYEOV, MRPL14, JUND, NFKBIA, TRIM27, AEN, ZNF581, MEPCE, KRT10, TRAF4, IER3, METRNL, CCNE1, CANT1, NUP62, SERTAD1, MCL1, BOK, TNFRSF1A,
DDIT4, SAC3D1, IRF2BP2, SPPL2A, RNPS1, DNAJB1, DYNLL2, COMMD5, PSMG3, UBL4A, CYBC1, RPL22L1, BCAR1, IER5, CCDC12, SAP30BP, FADD, DUSP12, SDF2L1, ARFGAP1, PLEKHG3, MCM3, THAP7, THAP11, UBE2J2,
LSM10, ATG101, OXLD1, STARD7, MOB2, MRPS34, PCIF1, UBTF, CCN2, DPH7, GPRC5A, WBP1L, MFAP1, CDC42EP4, RBM5, PRAME, SMIM12, GADD45B, FZD2, TSEN54, ZCCHC17, ZCCHC3, TSPAN5, FBXL15, MELK,
NXT1, CDCA4, INTS5, CITED2, NR2F6, PITPNB, JUN, SMG9, TBCC, SIN3A, ABCF3, CTDSP1, HSPA8, CPA4, USP25, OGFR, FOSL2, PPP3CA, E4F1, BMP4, SRSF5, MVK, SCYL1, APEX2, KEAP1,
CDCA5, PCBP1, CHAC1, EFNA4, CYREN, YDJC, PYGO2, DOK1, SPATA33, CSTF1, SLBP, CDC34, GGA3, NAT9, SMIM29, RHNO1, TRIB3, PARP2, RNASEH2A, NINJ1, EIF5, PRKD2, FRMD8, CPSF4, MRPL36,
CLMB, TMEM115, KCTD2, IST1, CENPF, PIP4P1, NCBP2AS2, TFIP11, KAT8, MOGS, ADNP2, TMEM11, SAFB, MOV10, SCO2, SDHAF1, AAR2, ZMYND19, DNAJA1, MRPL34, IP6K1, CTU1, DTYMK, EDN2, TRIM16,
SDHAF2, RHOF, CSNK1D, CEBPB, SRRD, MID1IP1, PMM1, PGRMC2, CUEDC1, ARID1A, CALM2, C11orf68, IP6K2, RIPK1, RAB24, TARBP2, MPST, TOP2A, TAF7, SIRT7, TANK, CBX4, SPSB2, KIF18B, FBXO9,
NFKBIE, WDR82, REXO2, NFRKB, EXO5, RASSF7, SAP130, MRM2, XPO1, AMIGO2, RTF1, FJX1, HAUS8, MIEF2, PCED1A, ZNF593, ADIPOR2, SSNA1, ABT1, OSER1, AP5B1, CXXC5, SREBF1, CLDN4, LRRC14,
NF2, SESN2, PUF60, DGCR8, CCM2, TMEM203, SPG7, KCTD14, CCNO, EHBP1L1, MED22, CNOT9, CCDC102A, ZNF579, SPSB3, AXIN1, RPP25L, PIM3, CSK, GTPBP2, LUC7L3, SLC12A7, RBBP6, MAPK12, PLCXD1,
GEMIN4, CCNF, MRPL44, PDLIM4, TEAD4, FKBPL, ZFP64, NPLOC4, TNIP2, CEBPG, PHF23, RARA, CDCA8, DDX17, TIMM10B, LUC7L, NISCH, PIGBOS1, GRWD1, HDAC5, ARL8A, AURKA, NUMA1, ZNF574, TIMM22,
CCDC9B, PRMT2IP, CKAP5, ZNFX1, CHMP6, TACO1, SERTAD3, TNFRSF12A, FZR1, CKS2, ARL4C, DDX3X, MAPKAPK2, SLC25A19, PHF13, MUL1, SLC2A1, PDXK, TAF11, ZNF3, KIF22, ADNP, SUV39H1, TRIM47, CDKN1C,
CHMP7, PLEKHO1, TSC22D1, BOLA1, ZBTB5, BLCAP, CYTH1, MRPS26, SETD1A, LONP1, TBC1D2, ARHGEF19, RNF220, FOXD1, TUFT1, SOX12, DTX2, BBC3, AP1M1, PDRG1, KPNA2, NXF1, TMUB2, PMEPA1, CSRNP1,
HNRNPDL, RNF26, CCDC137, CDK2AP2, GET4, TMEM177, UBC, SLC25A28, DGKD, LUZP1, HIF1AN, ARVCF, PLEKHF1, CENPO, SLC39A3, FAM20C, ARHGEF39, ISG20L2, ANKRD54, CCNQ, TMEM223, AKAP8, JAGN1, SYVN1, POLR3H,
RAB32, SNX21, SMAD3, MED6, ASPHD2, ARF6, NME6, VPS18, SERPINH1, ORAI1, TUSC1, EMC6, FASTKD5, POMGNT2, PLK2, TNRC6B, CHST10, YTHDF1, CASP3, TACC3, HJURP, PAQR4, ATXN7L3B, EGLN2, DNAJC5,
TENT5B, SLC38A2, KAT5, C1orf216, TBC1D10A, LOXL4, GID8, SS18L2, PPP1R26, MED10, CBX2, MRM3, UBAP2, LDLRAP1, RRP8, TEDC1, ARFRP1, SLC29A2, UCK2, TBC1D25, GNB1L, GPAT4, PSRC1, MAGEF1, TRPM2,
AP1M2, TAOK1, ZNF410, TBC1D10B, ZSCAN29, ANKHD1-EIF4EBP3, TIMM29, USP36, DNAJC9, GJD3, CDCA2, TNIP1, RBM6, ZNHIT2, MKI67, MRPL57, TTLL4, NNMT, MRPL41, JMJD6, ABCF1, ZNF32, GIGYF1, KCNN4, SOX4,
SETD2, ZNF668, MADD, HMGXB4, PAF1, L3MBTL2, USP3, INKA2, KIAA0232, RPS19BP1, RP9, PRR5, DRC4, PHKG2, BCL7B, C6orf136, CCDC174, DHX57, C8orf58, ENC1, CTDSP2, CACFD1, FAM156B, BIN3, PPP2R2A,
LIN9, RBM15B, NAT14, PROSER2, SPATS2, C14orf119, PUS1, TSSC4, LZTS2, POLRMT, DNAJB2, PJA1, EIF4E2, DUS2, MCAT, RBM38, POC1A, FAM53C, CD2BP2, CCDC107, RFC4, CHAF1A, MAP1S, MALSU1, DMAP1,
PEX14, ASB1, RAB40C, MTFP1, PPP1R9B, PPP1R8, WAC, MYC, PPFIA1, EXOC3, MIDN, BCL10, BYSL, DHCR7, TPGS1, RRP1B, ARGLU1, DIPK1B, CENPB, KLHL25, MEX3A, RHOG, ORMDL3, IER2, NFKBIL1,
RNF4, SKI, FOXS1, APEX1, PLAGL2, TRIM26, TMEM37, AP4M1, CDKN2C, SLC39A13, DAGLB, CCNJL, SNAPC4, UCP2, RETREG2, KLHL42, TEF, KANSL2, RIOX1, CHD8, ARID5A, HES6, CSRNP2, RANGAP1, EFNA1,
TGIF1, SKA1, KREMEN2, TNS3, NUDT2, PITPNM1, POLR1D, PHC2, TMEM97, KNOP1, EXTL3, UCK1, PPP2R2D, ZNF446, TOE1, BTG2, ZNF496, HPS6, SAV1, PI4K2A, CCNL2, LRRC47, RHOB, CDT1, TWNK,
NEURL1B, SLC29A1, NCKIPSD, PIGC, UBN1, CPTP, ARMC7, BRD3OS, CHTOP, BRF2, RANBP3, RNF25, SLC66A2, MRPS2, APBA3, MARCKSL1, CDC42EP2, HPS4, COLEC12, XBP1, NACC2, SPECC1L, FAM174C, RBM12, NR1D1,
SHB, DAXX, BUB1B, TMEM101, EMILIN2, CHERP, GTF3C4, FLAD1, NUP85, C1orf50, VGLL4, RPUSD1, MAPK7, ZBED1, AMMECR1L, HBP1, FAAP24, TRIM3, ABTB1, LPIN2, GOLGB1, TUBB2A, DHRS2, AURKB, TRMT2A,
C19orf81, FOXO6, COA7, MUS81, MSRB1, HYLS1, TICRR, POM121, POLL, MTMR3, DNAJC14, UQCC3, SLC2A8, ACOT2, RRM2, SLC35C1, CENPM, NDEL1, SLC35E2B, SLC25A29, PHLDB1, METTL1, BRD8, NPR2, TELO2,
CARHSP1, EGFLAM, PRKRIP1, ELOF1, ZNF875, MAGED1, SIRAL2, ZNF787, YPEL1, CAPN10, ACTR5, ESS2, MRPL46, SNX11, E2F6, TMEM250, SYT17, NAA60, SURF6, POMT1, SFSWAP, PIF1, ZNF740, CEBPD, DEPDC5,
IKBKG, EHD1, IFNGR2, ZNF74, TP53RK, ZNF48, GSK3A, TLK2, ALKBH7, ING5, GPR162, CDK9, GFOD2, ZBTB17, SLC33A2, ZNF384, HSPA1B, PANK4, THAP4, N4BP1, BAK1, MIIP, SNRNP70, FAM120B, PGP,
IGF1R, NOP16, OTUD3, ZNF133, MTMR12, TOMM70, IKBKE, MYPOP, KIFC1, RING1, SIAH2, TUBB2B, MTG1, CARD10, TEDC2, NELFB, FAM193B, TCF15, SOWAHC, ZNF394, PABPC1L, FAM110A, CYTH3, GTF3C5, SPATA2,
MICALL2, TRIM11, PI4KB, TMEM186, ARHGEF40, KRI1, ZNF691, OVCA2, POLE, CCDC85B, IRS1, MAP7D1, SSC4D, TRABD, SEMA4C, DNAJB5, RBCK1, MSX1, ATRIP, CASTOR1, HERPUD2, HMGB2, ZNF263, PKIG, LRRC8A,
KIF2C, NCAPD2, RNASE3, HRCT1, ARSI, PIAS4, ZC3H11A, ZNF76, SNW1, BORCS6, U2SURP, JRK, MCRS1, FASTKD4, COL16A1, TRAIP, GUCD1, MON1A, HOXC11, RITA1, SLC20A2, IWS1, NSDHL, FBXO5, SOX9,
TRIP10, GTPBP3, NAT10, SYNPO, CDC42EP3, ENDOV, PDE4A, RSRC2, DSN1, SYTL1, ELFN1, GPT2, TIPE1, BRCA1, PCNA, MVD, ZFYVE26, FANCA, TAOK2, FEN1, TRIAP1, CPSF7, TOR1AIP2, AVPI1, TIMM44,
CREB1, HMX2, TLE1, WRAP73, NDE1, RSAD1, CCDC167, SNAP47, LDB2, DUSP7, MAB21L4, VPS33B, INPP5E, DUSP8, DDIT3, PPP1R16A, SLC2A3, MKNK2, JADE1, ISCA2, MIER2, WNT6, EXOSC4, OPA3, PPP4R3A
